Organism: Homo sapiens
Source: Harmonizome dataset NIBR DRUG-seq U2OS MoA Box Gene Expression Profiles
Set type: drug perturbation
Association: gene-drug perturbation associations by differential expression of gene following drug perturbation
Measurement: gene expression by RNA-seq

Increased expression (1):
- CNTNAP5 (contactin associated protein family member 5)

Set: CA-90-TK74_1uM
Dose=1uM, Binds to hemoglobin, increases oxygen affinity thereby reducing sickling of cells (Novartis)
